# BRD-A41519720_-666_HT29_6.0_h_10.0_um

Organism: Homo sapiens
Source: Harmonizome dataset LINCS L1000 CMAP Signatures of Differentially Expressed Genes for Small Molecules
Set type: small molecule perturbation
Association: gene-small molecule associations by differential expression of gene following small molecule perturbation
Measurement: gene expression by L1000 assay

Increased expression (52):
- STXBP6 (syntaxin binding protein 6)
- INSIG1 (insulin induced gene 1)
- COL11A1 (collagen type XI alpha 1 chain)
- HMGCS1 (3-hydroxy-3-methylglutaryl-CoA synthase 1)
- SQLE (squalene epoxidase)
- THBS2 (thrombospondin 2)
- CYP51A1 (cytochrome P450 family 51 subfamily A member 1)
- PPIB (peptidylprolyl isomerase B)
- AGR2 (anterior gradient 2, protein disulphide isomerase family member)
- ANO1 (anoctamin 1)
- SLC1A1 (solute carrier family 1 member 1)
- DHCR7 (7-dehydrocholesterol reductase)
- SLC43A3 (solute carrier family 43 member 3)
- CBX1 (chromobox 1)
- NEAT1 (nuclear paraspeckle assembly transcript 1)
- LDLR (low density lipoprotein receptor)
- CRIP1 (cysteine rich protein 1)
- HLA-DQA1 (major histocompatibility complex, class II, DQ alpha 1)
- COMP (cartilage oligomeric matrix protein)
- DDIT4 (DNA damage inducible transcript 4)
- SPON1 (spondin 1)
- SLC1A4 (solute carrier family 1 member 4)
- PDGFD (platelet derived growth factor D)
- ASPN (asporin)
- ASNS (asparagine synthetase (glutamine-hydrolyzing))
- SC5D (sterol-C5-desaturase)
- DNAJB9 (DnaJ heat shock protein family (Hsp40) member B9)
- MAP7 (microtubule associated protein 7)
- TWIST1 (twist family bHLH transcription factor 1)
- FADS1 (fatty acid desaturase 1)
- HERPUD1 (homocysteine inducible ER protein with ubiquitin like domain 1)
- ACSL3 (acyl-CoA synthetase long chain family member 3)
- 1060P11.3
- NSDHL (NAD(P) dependent 3-beta-hydroxysteroid dehydrogenase NSDHL)
- HMGCR (3-hydroxy-3-methylglutaryl-CoA reductase)
- F13A1 (coagulation factor XIII A chain)
- SCD (stearoyl-CoA desaturase)
- NUCB2 (nucleobindin 2)
- CD163 (CD163 molecule)
- IDI1 (isopentenyl-diphosphate delta isomerase 1)
- SERINC5 (serine incorporator 5)
- DCN (decorin)
- FADS2 (fatty acid desaturase 2)
- CHN2 (chimerin 2)
- MSMO1 (methylsterol monooxygenase 1)
- PAPSS2 (3'-phosphoadenosine 5'-phosphosulfate synthase 2)
- HOXB6 (homeobox B6)
- XBP1 (X-box binding protein 1)
- SEC24D (SEC24 homolog D, COPII component)
- DMTF1 (cyclin D binding myb like transcription factor 1)
- COL5A2 (collagen type V alpha 2 chain)
- KDELR3 (KDEL endoplasmic reticulum protein retention receptor 3)

Decreased expression (12):
CLEC2B, RNF167, CCND2, TFPI2, SLC4A1, SERPINB2, CCNF, ITGA6, ID1, KAZN, LAPTM4B, IFI16
